Gene set: PPP2R1A
Species: Homo sapiens
Database: Harmonizome dataset CM4AI KOLF21J CRISPRi Gene Perturbation Atlas
Description: protein phosphatase 2, regulatory subunit A, alpha. This gene encodes a constant regulatory subunit of protein phosphatase 2. Protein phosphatase 2 is one of the four major Ser/Thr phosphatases, and it is implicated in the negative control of cell growth and division. It consists of a common heteromeric core enzyme, which is composed of a catalytic subunit and a constant regulatory subunit, that associates with a variety of regulatory subunits. The constant regulatory subunit A serves as a scaffolding molecule to coordinate the assembly of the catalytic subunit and a variable regulatory B subunit. This gene encodes an alpha isoform of the constant regulatory subunit A. Alternatively spliced transcript variants have been described. [provided by RefSeq, Apr 2010] (NCBI Entrez Gene Database, 5518)
Set type: gene perturbation
Association: gene-gene perturbation associations by differential expression of gene A following perturbation of gene B
Measurement: gene expression by RNA-seq

Increased expression (35):
GOLGA8H, SLC10A2, NMUR2, HMX2, MFAP5, FRMD1, DUSP15, PKP1, SLC5A1, GJA9, CES3, IRF9, LOC122539214, DISP3, NPIPB2, GPR78, GLB1L, CLTRN, KCNA7, IFI35, CRYBA4, SLC22A24, NIPAL4, PLET1, CDK11A,
DNAJB13, DACT3, SLC34A2, ADAM21, UBR4, SMAD5, C1R, WHRN, TMEM33, ICA1L

Decreased expression (28):
- N4BP2L1 (NEDD4 binding protein 2 like 1)
- ARID5B (AT-rich interaction domain 5B)
- MCOLN3 (mucolipin TRP cation channel 3)
- FBXO4 (F-box protein 4)
- FGD3 (FYVE, RhoGEF and PH domain containing 3)
- ZSWIM1 (zinc finger SWIM-type containing 1)
- NHSL2 (NHS like 2)
- BEST4 (bestrophin 4)
- ANO7 (anoctamin 7)
- SINHCAF (SIN3-HDAC complex associated factor)
- H2BC12 (H2B clustered histone 12)
- TMEM81 (transmembrane protein 81)
- CCDC74A (coiled-coil domain containing 74A)
- SHLD3 (shieldin complex subunit 3)
- BDH1 (3-hydroxybutyrate dehydrogenase 1)
- APOM (apolipoprotein M)
- EFHD1 (EF-hand domain family member D1)
- ACE (angiotensin I converting enzyme)
- ABCB8 (ATP binding cassette subfamily B member 8)
- CNBD2 (cyclic nucleotide binding domain containing 2)
- RAPGEF3 (Rap guanine nucleotide exchange factor 3)
- TSACC (TSSK6 activating cochaperone)
- IL20RB (interleukin 20 receptor subunit beta)
- SEC22B (SEC22 homolog B, vesicle trafficking protein)
- MBNL1 (muscleblind like splicing regulator 1)
- ARMCX4 (armadillo repeat containing X-linked 4)
- S100A4 (S100 calcium binding protein A4)
- FGD5 (FYVE, RhoGEF and PH domain containing 5)
